Gene list: ML-265
Species: Homo sapiens
Database: Harmonizome dataset DeepCoverMOA Drug Mechanisms of Action
Link: https://pubchem.ncbi.nlm.nih.gov/compound/44246499
Set type: drug perturbation
Association: gene-small molecule associations by differential expression of gene following small molecule perturbation
Measurement: protein expression by mass spectrometry

High expression (100):
MT2A, MT1X, MT1E, ZNF160, MT1L, MT1F, SLC30A1, PAXIP1, MED22, RGN, PBX3, ZSCAN32, ZIC2, MLLT3, ZNF444, LRRC45, FANCM, GPN3, RARG, AKAP6, DUS4L, MRPS18C, C2CD3, NFE2L3, ZNF655,
NR4A1, RASSF7, TTLL4, CD82, HMGN3, SLC25A39, USP19, VIM, ERC2, RASGRP2, BMP4, GIGYF1, SLC39A8, PHLDB3, EPN3, DMAC2L, TMCC1, LSM11, PGGHG, SLF1, BMPR2, HRH1, FGD1, UBL3, PUSL1,
M1AP, TMEM183BP, GCH1, NQO1, RGS3, CDC42EP2, ARHGEF26, ISCA2, GTF3C6, CNKSR1, ARL4C, SATB1, HAS3, SEMA3F, NEBL, ZNF431, SOCS2, DUOX1, ZNF700, PDCD2, SP4, ZNF274, MRPL55, VDR, ABHD13,
MAP3K11, ZNF629, SIAH2, IRF2, GREB1, TRIM41, ZNF664, NRP1, CDC42SE2, INPP5E, FERRY3, SFT2D3, TRMT2B, TYW5, TAF1L, CASKIN1, PXMP2, ENTPD5, RABAC1, ZSWIM7, TMCO6, RWDD2B, ENO1, ADGRL1, HAPSTR1

Low expression (100):
- PIP (prolactin induced protein)
- MINDY4 (MINDY lysine 48 deubiquitinase 4)
- TMEM41A (transmembrane protein 41A)
- KATNBL1 (katanin regulatory subunit B1 like 1)
- SGSH (N-sulfoglucosamine sulfohydrolase)
- SERPING1 (serpin family G member 1)
- ASB7 (ankyrin repeat and SOCS box containing 7)
- SLC39A10 (solute carrier family 39 member 10)
- CNTRL (centriolin)
- TNFRSF10D (TNF receptor superfamily member 10d)
- PMF1 (polyamine modulated factor 1)
- AZGP1 (alpha-2-glycoprotein 1, zinc-binding)
- NECTIN1 (nectin cell adhesion molecule 1)
- IL6ST (interleukin 6 cytokine family signal transducer)
- BACH2 (BACH transcriptional regulator 2)
- DENND3 (DENN domain containing 3)
- TNNC2 (troponin C2, fast skeletal type)
- MAGEB1 (MAGE family member B1)
- NOL3 (nucleolar protein 3)
- GSTO2 (glutathione S-transferase omega 2)
- COA6 (cytochrome c oxidase assembly factor 6)
- CDKN1A (cyclin dependent kinase inhibitor 1A)
- NUDT7 (nudix hydrolase 7)
- BAZ2B (bromodomain adjacent to zinc finger domain 2B)
- POP5 (POP5 ribonuclease P/MRP subunit)
- POLQ (DNA polymerase theta)
- VASN (vasorin)
- ELFN1 (extracellular leucine rich repeat and fibronectin type III domain containing 1)
- SAMD4A (sterile alpha motif domain containing 4A)
- SLC39A4 (solute carrier family 39 member 4)
- FBXL20 (F-box and leucine rich repeat protein 20)
- AMPD1 (adenosine monophosphate deaminase 1)
- CASZ1 (castor zinc finger 1)
- SOAT1 (sterol O-acyltransferase 1)
- SLC27A3 (solute carrier family 27 member 3)
- MIER2 (MIER family member 2)
- RMI2 (RecQ mediated genome instability 2)
- FAN1 (FANCD2 and FANCI associated nuclease 1)
- PIK3CD (phosphatidylinositol-4,5-bisphosphate 3-kinase catalytic subunit delta)
- PABIR1 (PP2A Aalpha (PPP2R1A) and B55A (PPP2R2A) interacting phosphatase regulator 1)
- ABHD17A (abhydrolase domain containing 17A, depalmitoylase)
- FBXO41 (F-box protein 41)
- RTN2 (reticulon 2)
- F13A1 (coagulation factor XIII A chain)
- RBPJL (recombination signal binding protein for immunoglobulin kappa J region like)
- IQGAP2 (IQ motif containing GTPase activating protein 2)
- RCAN1 (regulator of calcineurin 1)
- IL10RB (interleukin 10 receptor subunit beta)
- SPHK2 (sphingosine kinase 2)
- CORO2B (coronin 2B)
- MXRA7 (matrix remodeling associated 7)
- STING1 (stimulator of interferon response cGAMP interactor 1)
- C5 (complement C5)
- TCF7L2 (transcription factor 7 like 2)
- TMEM179B (transmembrane protein 179B)
- PUM2 (pumilio RNA binding family member 2)
- SYNE1 (spectrin repeat containing nuclear envelope protein 1)
- ACTBL2 (actin beta like 2)
- TMEM184C (transmembrane protein 184C)
- TFDP2 (transcription factor Dp-2)
- TPM4 (tropomyosin 4)
- PALM (paralemmin)
- NDUFB8 (NADH:ubiquinone oxidoreductase subunit B8)
- HPX (hemopexin)
- EPHA5 (EPH receptor A5)
- MRPL50 (mitochondrial ribosomal protein L50)
- TRERF1 (transcriptional regulating factor 1)
- ZBED8 (zinc finger BED-type containing 8)
- MED19 (mediator complex subunit 19)
- CELSR1 (cadherin EGF LAG seven-pass G-type receptor 1)
- PEX5 (peroxisomal biogenesis factor 5)
- FUBP1 (far upstream element binding protein 1)
- HSPG2 (heparan sulfate proteoglycan 2)
- FADS1 (fatty acid desaturase 1)
- FITM2 (fat storage inducing transmembrane protein 2)
- VWA5A (von Willebrand factor A domain containing 5A)
- IRF5 (interferon regulatory factor 5)
- ZNF174 (zinc finger protein 174)
- COBL (cordon-bleu WH2 repeat protein)
- HMGN4 (high mobility group nucleosomal binding domain 4)
- C4BPA (complement component 4 binding protein alpha)
- BORCS6 (BLOC-1 related complex subunit 6)
- MCL1 (MCL1 apoptosis regulator, BCL2 family member)
- ZNF250 (zinc finger protein 250)
- SLC19A2 (solute carrier family 19 member 2)
- TMEM231 (transmembrane protein 231)
- ATP9A (ATPase phospholipid transporting 9A)
- BANF1 (barrier to autointegration nuclear assembly factor 1)
- MYO7B (myosin VIIB)
- TANC2 (tetratricopeptide repeat, ankyrin repeat and coiled-coil containing 2)
- FGB (fibrinogen beta chain)
- ANKRD36C (ankyrin repeat domain 36C)
- TIMP3 (TIMP metallopeptidase inhibitor 3)
- TAB3 (TGF-beta activated kinase 1 (MAP3K7) binding protein 3)
- MYH13 (myosin heavy chain 13)
- PCSK9 (proprotein convertase subtilisin/kexin type 9)
- BCL7B (BAF chromatin remodeling complex subunit BCL7B)
- CENPH (centromere protein H)
- CLN3 (CLN3 lysosomal/endosomal transmembrane protein, battenin)
- ANGPTL4 (angiopoietin like 4)
